Organism: Homo sapiens
Source: Harmonizome dataset Tahoe Therapeutics Tahoe 100M Perturbation Atlas
Set type: drug perturbation
Association: gene-drug perturbation associations by differential expression of gene following drug perturbation
Measurement: gene expression by RNA-seq

Increased expression (100):
PODXL, CDH13, S100A10, HSP90AA1, FSTL1, ASPH, HSP90AB1, AHNAK, CD44, KCNQ5, CSTB, CACNA2D3, HDAC9, ITGA3, MAP1B, DCBLD2, GAPDH, NAV1, EFNA5, ANXA2, PALM2AKAP2, SAMD9, AHNAK2, ABL2, PTPN14,
MT2A, ALCAM, MACF1, ENO1, ANKRD11, RHOBTB3, SP100, STAT1, CENPF, EXT1, HS3ST3A1, SLC39A11, LRRC17, FN1, ACTG1, FLNA, HNRNPA2B1, SPDL1, CDK6, CAVIN1, COL5A1, ITGA2, IFI6, SEPTIN7, S100A11,
MBNL1, RPL37A, ZSWIM6, PLXNA2, POTEF, TUBB4B, TLE4, KIAA1549L, PARP14, IFITM3, PITPNC1, TPM3, FMN2, RIGI, PCDH7, VCL, SMAD3, LAMC1, SQSTM1, CYTH3, RPL12, RPS6KA2, PLOD2, PMP22, SDCCAG8,
YWHAB, MKI67, RPS3, DGKG, PRSS23, CALM2, INTS6, ANKRD1, NUCKS1, TEAD1, PDLIM5, DSPP, RPL36, BAZ1B, RPS12, NAV3, DIAPH3, OR51B5, BRIP1, SMC4, LHFPL2, NALF1, RRM2, RACK1, RPLP2

Decreased expression (100):
- IGFBP3 (insulin like growth factor binding protein 3)
- FBN1 (fibrillin 1)
- LOX (lysyl oxidase)
- AKAP12 (A-kinase anchoring protein 12)
- DLG1 (discs large MAGUK scaffold protein 1)
- ABCA1 (ATP binding cassette subfamily A member 1)
- NDRG1 (N-myc downstream regulated 1)
- LOXL2 (lysyl oxidase like 2)
- COL1A2 (collagen type I alpha 2 chain)
- SOD2 (superoxide dismutase 2)
- SPARC (secreted protein acidic and cysteine rich)
- SERPINE1 (serpin family E member 1)
- COL8A1 (collagen type VIII alpha 1 chain)
- KCNMA1 (potassium calcium-activated channel subfamily M alpha 1)
- MYADM (myeloid associated differentiation marker)
- UBC (ubiquitin C)
- ZBTB20 (zinc finger and BTB domain containing 20)
- ZFP36L1 (ZFP36 like 1 zinc finger CCCH-type)
- P4HA1 (prolyl 4-hydroxylase subunit alpha 1)
- AKT3 (AKT serine/threonine kinase 3)
- MRPS6 (mitochondrial ribosomal protein S6)
- FNDC3B (fibronectin type III domain containing 3B)
- SERPINE2 (serpin family E member 2)
- AUTS2 (activator of transcription and developmental regulator AUTS2)
- ARL15 (ARF like GTPase 15)
- SLC5A3 (solute carrier family 5 member 3)
- SBF2 (SET binding factor 2)
- IQGAP1 (IQ motif containing GTPase activating protein 1)
- PSD3 (pleckstrin and Sec7 domain containing 3)
- TMSB10 (thymosin beta 10)
- CD109 (CD109 molecule)
- DPYSL3 (dihydropyrimidinase like 3)
- P4HA2 (prolyl 4-hydroxylase subunit alpha 2)
- SCD (stearoyl-CoA desaturase)
- COPA (coat protein complex I subunit alpha)
- OGA (O-GlcNAcase)
- ATP13A3 (ATPase 13A3)
- SEMA5A (semaphorin 5A)
- PHLDA1 (pleckstrin homology like domain family A member 1)
- SPAG9 (sperm associated antigen 9)
- MMP12 (matrix metallopeptidase 12)
- INSIG1 (insulin induced gene 1)
- ELL2 (elongation factor for RNA polymerase II 2)
- FTH1 (ferritin heavy chain 1)
- GPC6 (glypican 6)
- GARS1 (glycyl-tRNA synthetase 1)
- ZEB1 (zinc finger E-box binding homeobox 1)
- GOLGA4 (golgin A4)
- COL5A2 (collagen type V alpha 2 chain)
- VEGFA (vascular endothelial growth factor A)
- MEIS2 (Meis homeobox 2)
- UAP1 (UDP-N-acetylglucosamine pyrophosphorylase 1)
- FLNB (filamin B)
- ESYT2 (extended synaptotagmin 2)
- DPYSL2 (dihydropyrimidinase like 2)
- MAP4 (microtubule associated protein 4)
- ADAM17 (ADAM metallopeptidase domain 17)
- ABCC4 (ATP binding cassette subfamily C member 4 (PEL blood group))
- JAZF1 (JAZF zinc finger 1)
- OPTN (optineurin)
- TTC3 (tetratricopeptide repeat domain 3)
- KCTD9 (potassium channel tetramerization domain containing 9)
- CYLD (CYLD lysine 63 deubiquitinase)
- BIRC6 (baculoviral IAP repeat containing 6)
- USP34 (ubiquitin specific peptidase 34)
- GOLGA2 (golgin A2)
- ZNF207 (zinc finger protein 207)
- STC1 (stanniocalcin 1)
- KDM5B (lysine demethylase 5B)
- COL6A1 (collagen type VI alpha 1 chain)
- FNBP4 (formin binding protein 4)
- NKTR (natural killer cell triggering receptor)
- APBB2 (amyloid beta precursor protein binding family B member 2)
- NFKBIZ (NFKB inhibitor zeta)
- KMT2E (lysine methyltransferase 2E (inactive))
- C1D (C1D nuclear receptor corepressor)
- WTAP (WT1 associated protein)
- AVL9 (AVL9 cell migration associated)
- ZEB2 (zinc finger E-box binding homeobox 2)
- GULP1 (GULP PTB domain containing engulfment adaptor 1)
- BNIP3L (BCL2 interacting protein 3 like)
- ACBD3 (acyl-CoA binding domain containing 3)
- TAPBP (TAP binding protein)
- KLF7 (KLF transcription factor 7)
- EPAS1 (endothelial PAS domain protein 1)
- TMOD1 (tropomodulin 1)
- GFPT1 (glutamine--fructose-6-phosphate transaminase 1)
- WDFY1 (WD repeat and FYVE domain containing 1)
- SH3BP5 (SH3 domain binding protein 5)
- BHLHE40 (basic helix-loop-helix family member e40)
- RNF168 (ring finger protein 168)
- INSIG2 (insulin induced gene 2)
- KIFAP3 (kinesin associated protein 3)
- LMAN1 (lectin, mannose binding 1)
- ZCCHC7 (zinc finger CCHC-type containing 7)
- ERO1A (endoplasmic reticulum oxidoreductase 1 alpha)
- KLHL24 (kelch like family member 24)
- RICTOR (RPTOR independent companion of MTOR complex 2)
- SLC6A6 (solute carrier family 6 member 6)
- ANKIB1 (ankyrin repeat and IBR domain containing 1)

Set: Belzutifan_A-172
Belzutifan perturbation in A-172 cell line (Tahoe Therapeutics)
